Gene set: Genes Up-Regulated In Frontal Cortex Of Alzheimer Disease Patients PMID17052803
Species: Homo sapiens
Database: Enrichr library HDSigDB Human 2021
Study: PMID:17052803
Set type: gene signatures collected for Huntington's disease research
Resource: https://www.hdinhd.org/

Genes (162):
ACTL6A, ACTN4, ADAM28, ADIPOR2, ADORA3, AIF1, AKR1C1, AKR1C2, AKR1C3, AKR1C4, ALOX5AP, ANGPT2, APOC2, APOC4, ARHGAP29, AXL, BAZ1A, BMP2K, BTG1, CAPN2, CASC3, CASP4, CASP5, CCL2, CD14,
CD302, CD37, CD59, CD68, CD74, CEBPD, CLDN5, CLIC1, CRYAA, CRYAB, CSK, CSRP1, CTSH, CTSS, CX3CR1, CYFIP1, DDX39A, DEPP1, DOK1, DYNLT1, EFHD1, FAM107A, FCGBP, FCGR1A, FCGR1BP,
FCGR3A, FCGR3B, FOXN3, FYB1, GEM, GNG11, GPRC5B, GRAP2, H2AC4, H2AC8, H2BC13, H2BC5, HCK, HEXIM1, HLA-DQB1, HLA-DQB2, HLA-DRB1, HLA-DRB3, HLA-DRB4, HLA-DRB5, HSPA2, ICAM2, IFI30, IFITM1, IFITM3,
IL10RB, IL15RA, IL1R1, INPP5D, IQGAP1, ITGB2, ITPKB, ITPRID2, KANK1, KLC1, LAMP2, LAPTM5, LCP1, LGALS3, LHFPL2, LPCAT3, LY75, LY75-CD302, LY96, LYN, MAP4K2, MAPKAPK2, MBD2, MCM7, MNDA,
MOB1A, MT1X, MT2A, MXI1, MYH9, NFKBIA, NQO1, OLR1, PABPC1, PABPC3, PADI2, PAN2, PCK1, PDE4DIP, PDGFRB, PECAM1, PIK3R2, PLOD2, PLPP1, PODXL, PPBP, PRCP, PRPF40A, PSMB8, PTMA,
PTPRC, PXDC1, PYHIN1, RAB13, RAMP1, RAP1A, RBM6, RGS1, RGS19, RHOQ, RP2, RRAS, SLC16A3, SLC25A24, SLC6A12, SLCO2B1, SMTN, SOCS6, SOX2, SPP1, SRGN, SYNM, TGFB1, TGFBR2, TIAL1,
TLR2, TM4SF1, TSPO, TYROBP, U2AF1, VEZF1, YBX1, YBX3, ZBTB20, ZCCHC24, ZFP36L2, ZNF516
